Set: CRCGN017_MCF10A.WT.HP_24H:H20
Species: Homo sapiens
Database: Harmonizome dataset Carcinogenome Chemical Perturbation Carcinogenicity Signatures
Description: 1,3-propane sultone 33.43 um perturbation at 24 h in MCF10A.WT.HP (Carcinogenome)
Set type: small molecule perturbation
Association: gene-small molecule perturbation associations by differential expression of gene following small molecule perturbation
Measurement: gene expression by L1000 assay

Increased expression (18):
AXIN1, ACAA1, TCTN1, OLFML2B, NUP205, FBXO7, EIF4ENIF1, STAMBP, PLS1, CYREN, POLR2F, VTA1, ASCC2, CTNNAL1, CHEK2, MINDY1, CCL2, GSTK1

Decreased expression (10):
GDF15, KRT14, SGK1, CANT1, DNAJA3, FPGS, HS2ST1, CCNL2, PLXDC1, PHKA1
